Organism: Homo sapiens
Source: Enrichr library RNAseq Automatic GEO Signatures Human
Set type: genes differentially expressed between conditions of a GEO RNA-seq study

Up-regulated or higher (250):
ABCA3 ABCB10 ADRB2 AMOTL2 ANO6 APP ARSK ASF1B ATAD2 ATP6V0A4 B3GAT3 B4GALNT1 B4GALNT3 B4GALT5 B4GALT6 BASP1 BIRC5 BRI3BP BTG2 C12orf57 C1orf198 CACNA2D2 CADM1 CALU CAP2
CARHSP1 CCNE2 CDC45 CDC6 CDCA5 CDH4 CDKN1A CENPU CERK CHAF1B CHPF CHST3 CLDN14 CLSPN CLSTN1 CNNM2 COL18A1 COL19A1 COL9A3 COLGALT1 CPNE7 CRELD2 CRIM1 CRLF1 CRYAB
CSPG4 CSPG5 DAG1 DBNDD2 DEGS1 DHFR DIAPH1 DIAPH3 DNAJC3 DNAJC9 DONSON DSN1 DSTN DTL E2F1 E2F2 ECE1 EEF1A2 EEF1B2 EIF2AK4 ELOVL5 EMP2 ENTPD6 ERBB3 EXO1
EZH2 FAM111B FAM20C FANCI FAT1 FBXO7 FGFR3 FLRT2 FUBP1 GAS7 GFRA1 GJC1 GLB1L2 GPC1 GPR37 H2AZ2 HSPA5 HTRA1 HUNK HYOU1 ICMT IGFBP2 ILDR2 IQGAP2 IRS1
ITGA6 ITGB5 ITPR2 JPT2 KCND3 KDELR3 KIF11 KIF1A KIF26B KITLG KLF5 L1CAM LAMA4 LGI2 LIMA1 LPCAT1 LRP1 LRP8 LRRC1 LRRC75A LRRCC1 LTBP1 LYPD6 MALSU1 MAML3
MAN2A2 MANEAL MANF MAP3K4 MAPK4 MAPK8IP2 MATK MCAM MCM4 MFGE8 MGAT5 MPZL1 MTHFD1L MYBL1 MYL9 MYLK NDC1 NECTIN3 NEDD9 NEMP1 NEURL1B NOMO2 NRBP2 NRCAM NT5E
NUAK1 NUP210 NXPH4 PAQR4 PBK PCNA PCSK6 PDIA4 PDLIM1 PDZRN3 PI4K2B PKMYT1 PKP4 PLOD3 PLXNA2 PLXND1 PNMA2 PODXL POFUT1 PPP2R2C PRLR PSMC3IP PTPRF PTPRM PYGB
RAD51 RAD54L RBL1 REEP1 RETREG1 RNF145 RNF152 RPL26 RPL31 RPL36 RPL36A RPL37A RPL38 RPS10 RPS17 RPS18 RPS27 RPS6 RRM1 RRM2 RTN3 RYR2 SAMD5 SAMHD1 SCRG1
SDC1 SDC2 SDC4 SEC61A1 SEMA3B SEMA5A SERPINE2 SLC17A5 SLC20A1 SLC29A1 SLIT3 SNHG32 SORL1 SOX8 SPC24 SPC25 SPOCK1 SPTBN2 SQLE ST8SIA1 STAG1 STEAP3 SVIL SYNGR2 TAGLN2
TCF19 TFDP1 TGOLN2 THEM6 TIMP3 TLE1 TMED2 TMEM106C TMEM50B TOP2A TRIP13 TSC22D1 TUBB2A TYMS UBE2T UGGT2 UHRF1 USP1 VLDLR VOPP1 VTN WDR76 XYLT1 ZNF367 ZYX

Down-regulated or lower (250):
AARS1, AASS, AC009950.1, ACADSB, ACP5, ACSL1, ADD3, AHCYL2, AKT3, AL513122.1, ANKRD11, ANTXR1, ANXA2, ANXA5, APC, APOE, ARHGAP24, ARHGAP32, ARHGAP42, ASNS, ATF4, ATP10D, ATP1A1, ATXN1, B2M,
BAP1, BAZ2B, BCAN, BCHE, BIRC7, BMF, BNIP3L, C1QTNF3, C1QTNF3-AMACR, C1QTNF6, C21orf91, CARS1, CAV1, CBS, CCND1, CCSER1, CD63, CD68, CDH1, CDH7, CHAC1, CHST9, CIPC, CKMT2, CNTN6,
CRISPLD1, CRTAC1, CRYL1, CSTB, CTSZ, DDX60L, DECR1, DIPK1A, DMXL2, DOCK10, DOK5, DROSHA, DTNA, DYNC2H1, ECM1, EDNRB, EEIG1, ELMO2, EMP1, ETS1, ETS2, ETV4, FAH, FAM13A, FAM184A,
FAT4, FBXO32, FLYWCH1, FN1, FRMD3, FSTL1, FTH1, FTL, GAPDHS, GARS1, GBA1, GGH, GJA3, GLMP, GM2A, GMPR, GNAI1, GPRIN3, GSN, GSTP1, GYPC, HADHB, HBP1, HDAC9, HIBCH,
HLA-DMA, HMOX1, HSD17B14, HYCC1, IDH1, IGSF11, IL33, ITPKB, JUP, KBTBD11-OT1, KCNJ13, KDM5B, KIAA1191, KIF21A, KIF3C, KLF12, KLHDC8B, KREMEN1, LIN7A, LRRC39, LTBP2, MAML2, MAP2, MAP3K12, MAP3K5,
MAPRE2, MARS1, MET, MICAL1, MINDY2, MLIP, MREG, MSC, MTURN, MTUS1, MVP, MXI1, MYEOV, MYH14, MYO1D, NAP1L3, NARS2, NEU1, NPC2, NQO1, NRBP1, NRG3, NUPR1, OSTM1, PARP10,
PCDH7, PCK2, PCLO, PDCD4, PDE3A, PDE5A, PELI2, PIK3C2A, PIP4P2, PKIA, PLEKHA2, PLEKHA8, PLEKHF2, PLN, PLXNC1, PMEL, PPP1R12B, PRCP, QPRT, RAB27A, RAB2B, RAP2B, RAPGEF4, RFX3, RMND5A,
RNF144B, RNF19A, RNLS, ROBO1, ROBO2, SARS1, SAT1, SCPEP1, SDCBP, SECISBP2L, SEL1L3, SEMA3A, SEMA6A, SEMA6D, SERPINF1, SERTAD2, SESN3, SESTD1, SEZ6L2, SGK1, SH3BGRL, SLC18B1, SLC24A5, SLC39A6, SLC45A2,
SLC7A11, SLC7A5, SMS, SNAI2, SNAP23, SNCA, SOAT1, SQSTM1, ST3GAL5, ST7, STK32A, STK39, STOM, STXBP5, STXBP5L, TAB3, TACC1, TBC1D7, TC2N, TCN2, TDRD3, TEAD2, TLR4, TPD52, TRIB2,
TRIB3, TRIM63, TRPM1, TSPAN6, TTC7B, TTC8, TUBA1A, TUBB4A, TYR, TYRP1, UGCG, USP53, USP54, VAT1, VEPH1, WASF3, WDR17, WDR19, WDR91, YARS1, ZC2HC1A, ZNF106, ZNF217, ZNF462, ZPLD1

Set: Profiles Restoration Bap1 Deficient GSE97224 1
Study: GSE97224
